Organism: Mus musculus
Source: Enrichr library RNAseq Automatic GEO Signatures Mouse
Set type: genes differentially expressed between conditions of a GEO RNA-seq study

Up-regulated or higher (250):
Aadat, Abcf2, Abcg2, Acaca, Acap3, Ahcy, Akap1, Alyref, Ank2, Ankle1, Antxr1, Anxa11, Apex1, Apol9a, Apol9b, Armcx4, Arsb, Atoh8, Atp5mc1, Atp6v0a2, B2m, Blnk, Bst2, C1qbp, Ca8,
Cactin, Cad, Calr, Cc2d1b, Ccar1, Ccne1, Cdc20, Cdhr1, Cdkn2c, Cdx2, Chaf1a, Chaf1b, Chd9, Clspn, Cluh, Cmpk2, Cpm, Cpne2, Crtc1, Csprs, Cyb5b, Ddhd2, Ddx21, Ddx24, Ddx39a,
Def8, Dek, Dhx37, Dhx9, Dkc1, Dmpk, Dvl2, Elac2, Eno3, Eps8, Exosc2, Fanca, Fasn, Fbxo5, Fen1, Flcn, Fmr1, Fnta, Ftl1, Ftsj3, Fus, Galnt18, Gart, Gas6, Gcsh,
Gm10053, Cycs, Gm13237, GM20390, Gm44248, Gnl3, Gpd1l, Gpnmb, Grwd1, Gvin1, H2-D1, H2-K1, H2-Q4, Hcn1, Heatr3, Hells, Hirip3, Hmgb2, Hmgb3, Hmgn2, Hmgn3, Hnrnpab, Hspd1, Hspe1, Hsph1, Ifi203,
Ifi27l2b, Ifi35, Ifi44, Ifit1, Iigp1c, Ints7, Iqgap2, Irf7, Irgm1, Irgm2, Isg15, Jpt2, Khdrbs3, Mpp1, Kitl, Lancl2, Letm1, Lgals3bp, Lratd2, Ltbp4, Lyar, Mad1l1, Mat2a, Mbd3, Mcm2,
Mcm4, Mcm5, Megf10, Mfap3l, Mndal, Mocs1, Mthfd1, Mybbp1a, Myo19, Nat10, Ncbp2, Neo1, Neto2, Nhp2, Nlrc5, Nme1, Nol6, Nolc1, Nop2, Nop56, Nop58, Nrp1, Nucleolin, Nup93, Oas1a,
Oas2, Oas3, Oasl2, Obsl1, Odc1, Id3, Otud6b, Pacs2, Parp1, Parp12, Parp14, Parp3, Pclaf, Pcolce, Pelp1, Phf11d, Phf19, Pimreg, Pitpnm2, Pkn1, Pla2g7, Plcb4, Plcl2, Pola2, Pole,
Polr1a, Polr2a, Ppp1r1b, Psmb8, Ptger1, Pwp2, Rbm19, Rcc1, Renbp, Rnf213, Robo1, Rpa1, Rrm2, Rrp12, Rrp9, Rrs1, Rtel1, Rtp4, Scap, Scrn1, Sdf2l1, Sec16b, Serpinb1a, Set, Sfpq,
Sh3rf2, Slc26a2, Slc27a1, Slc35b4, Slc40a1, Slc6a15, Slfn10, Slfn2, Slfn9, Smcr8, Smpd4, Snx8, Sp100, Srm, Srrt, Srsf1, Srsf6, Stat1, Stat2, Steap3, Stmn1, Suv39h1, Tap1, Tcof1, Tfdp1,
Tgfb1i1, Tgfbrap1, Timeless, Tk1, Tlr3, Tor1aip1, Trim30a, Tsr1, Txlna, Uap1l1, Ubqln2, Ubtf, Uhrf1, Umps, Upf1, Usp1, Usp18, Utp20, Vps33a, Wdr6, Wdr62, Xaf1, Rad51, Zcchc24

Down-regulated or lower (250):
Tspan7, Ero1a, Appl2, Apob, Apobec3, Gcnt2, Cxxc5, Ddah1, Dusp5, Syt17, Fam78b, Lamb1, Mxi1, Rab11fip5, Fstl3, Smtnl2, Pfkp, Lrrc8c, Kbtbd11, Bnip3l, Alcam, Nfkbiz, Aldh1a3, Il4ra, Ankrd37,
Bnip3, Pea15a, RP24-560O24.2, Iqsec1, Ccn1, Egln3, Zc3h12a, Tnip3, Acp6, Rnf19b, Smpd3, Cpd, Inhba, Spns2, Basp1, Angptl4, Spsb1, Lrp1, Tpd52, Ankrd1, Tns1, Hilpda, Dusp1, Sgms2, Ctsh,
Msln, Prxl2a, Ptprb, Igfbp3, Tnfaip3, Me1, Dkk2, Smad3, F2r, Srgap3, Cyp2s1, Bcl2l11, Dclk1, Ralgps2, Ccn2, Kif21b, Maged2, Glis3, Itga6, F3, Ern1, Ralgapa2, Slc39a4, Klf7, Adam8,
Piezo2, Gas1, Itga2, Il5ra, Igfbp4, Clca3a1, Pik3ap1, Myo5b, Ptprm, Syne1, Slco3a1, Pgf, Cp, Nrip1, Dixdc1, Ndrg1, Il33, Tnfaip2, Gramd4, Pitpnc1, Wnt7b, Vegfa, Ehf, Npc1, Vill,
Jak2, Ptpn22, Cttnbp2nl, Mgat3, Hyal1, Crim1, Pdgfb, Nectin2, Frmd6, Ripor2, Serpine1, Vmp1, Fn1, Ahr, Slc4a4, Prom1, Slc39a10, Sprr1a, Igf2bp2, Tcim, Enah, Lgr6, Glipr2, Cbx7, Capn5,
Jag1, Phlda1, Itgb3, Pou6f1, Ecscr, Sbf2, Arid5a, Fhdc1, Prkab2, Arhgef3, Cdkn1a, Ano1, Mpp2, C9orf72, Ier3, Pkp1, Pcdh1, Hgfac, Ptpn13, Zfp697, Vcam1, Kctd11, Has2, Lbp, Myo1b,
Itpripl2, Ddit4, Csf3, Eeig2, P4ha2, Tgfa, Igfbp7, Cxcl5, Itgb1, Ccbe1, Krt18, Gpm6b, Clca3a2, Ppard, Prss22, Slco5a1, Plod2, Krt19, Clca3b, Plaur, Kcnn3, Pmaip1, Ldlrap1, Ackr3, Rras,
Egfr, Pim1, Areg, Selenbp1, Ghr, Celsr1, Nupr1, Junb, Emp2, Sema3f, Ccng2, Ankrd50, Nrg1, Ecm1, Fmnl1, Tmem171, Bhlhe40, Plat, Glrp1, Nos2, Abcc3, Acsl4, Lif, Lifr, Map2k6, Ptprf,
Nfkbia, Enpp2, Aldoc, Tinagl1, Cav1, Btc, P2ry2, Wnt5a, Cxcl1, Clic6, Fam110c, Fbln2, Hivep1, Stra6, Ptgs2, Ca9, Serpine2, Bsg, Clmn, Zswim4, Ndrg2, Anxa2, Vldlr, Ostf1, Maff,
Itga5, Myo10, Itgav, Tmem184b, Pim3, Il17rd, Smtn, Spp1, Stc1, Pla2g6, Inpp4b, Plxnb2, Abcc1, Cxcl12, Gprc5b, Zfp36l1, Smox, Lama5, Hbegf, Pdk1, Fzd4, Hk2, Clu, Abcb1a

Set: Transcriptomic Irak4 Pancreatic Kp2 GSE148442 1
Study: GSE148442
